Vindesine
Homo sapiens, Enrichr library LINCS L1000 Chem Pert Consensus Sigs

Set type: genes differentially expressed after treatment with a drug or compound
Resource: https://maayanlab.cloud/sigcom-lincs/#/Download

Up-regulated or higher (245):
ACOT9, ACSL1, ACTN4, ADAM19, ADAM9, ADAMDEC1, ADCY9, ADM, AHNAK, AIM2, AKT3, ALCAM, ALDH1A3, AMIGO2, AMOTL2, ANKRD27, ANXA1, ANXA3, APOBEC3B, ARHGAP29, ARL4A, ATF3, ATG101, AURKA, AXL,
AZGP1, BAG3, BASP1, BIK, BLVRB, C1QA, C1QB, CAPG, CAPN2, CAST, CCL2, CCN1, CD27, CD38, CD55, CD70, CD9, CDA, CDC34, CDC42EP3, CEACAM5, CEP55, CHD7, CHST2, CLTB,
CNN3, CORO1C, COTL1, CSRP2, CTSB, CTSL, CXCL11, CXCL2, CXCL9, DDX10, DHCR24, DIPK1A, DKC1, DKK1, DMXL2, DNAJA3, DNTTIP2, DOCK9, DRAM1, DSG3, DUSP5, EHD2, EMP1, EMP3, ENTPD4,
EPHA2, EREG, EXT1, F3, FGFBP1, FHL2, FLRT3, FOSL1, FSD1, FXYD5, GADD45A, GADD45B, GBP1, GDF15, GLIPR1, GLS, GNG12, GPRC5A, GPRC5B, GSDME, GSTP1, HHEX, HMGCS1, HOPX, HPSE,
HSD17B6, ID1, IKZF1, IL15RA, IL18, IL7R, IRF8, IRS2, ITGA3, JCHAIN, JMJD6, JUN, KANK1, KCNN4, KIF20A, KIF2C, KIF5B, KLK10, KRT14, KRT15, KRT16, KRT17, KRT18, KRT5, KRT6A,
KRT6B, KRT7, KTN1, LAPTM4B, LDOC1, LHFPL2, LIMCH1, LMNB2, LMO3, LRRC59, LRRC8D, MAFF, MAGEA3, MAGEA6, MALL, MGLL, MICAL1, MICAL2, MICALL1, MS4A4A, MT1E, MT1F, MT1G, MT1H, MT1HL1,
MT1X, MT2A, MYBL1, MYDGF, MYOF, NAV2, NAV3, NKX2-1, NMU, NNMT, NOP16, NOTCH2, NR1H2, NXN, OPN3, OSBPL10, OSBPL3, P3H2, PALLD, PDGFC, PDLIM3, PDZK1IP1, PEA15, PFKP, PHLDA1,
PHLDA2, PIK3CB, PLAC8, PLAUR, PLK1, PLK2, PLXNB2, PMP22, POSTN, PPL, PPP1R13L, PPP2CB, PRKAR2B, PSTPIP2, PXDC1, RCN1, RGCC, RIN2, RND3, RNF19B, RRS1, RSL1D1, RUBCNL, S100A10, S100A7,
S100A8, S100A9, SEC13, SEC62, SERPINB2, SFN, SFRP1, SGK1, SINHCAF, SLAMF7, SLC1A3, SLC31A2, SLC7A1, SLC9D1, SLCO2A1, SLPI, SNX10, SOCS2, SPDL1, SQLE, TACSTD2, TBC1D9, TFEC, TGFA, TGFB1,
TGM2, TIMM13, TLK2, TLR4, TMED3, TMEM158, TNFRSF12A, TNFRSF17, TNFSF10, TOR4A, TP53BP2, TPM1, TRAPPC3, TUBB2A, TUBB6, TUFT1, VAMP8, VPS28, VSIG4, WWC1

Down-regulated or lower (246):
UCP2, AKR1C2, STEAP1, ACP6, TMEM97, PRDX2, CYBA, MSX1, TCN1, EEF1B2, GALNT11, DOK5, IL17RB, RGL1, ADAM28, MAP2K6, ENPP1, SLC2A10, SST, B4GAT1, ZBTB20, CFH, TMEM231, NPY, SELENBP1,
CAMK2N1, ETFB, CXCL5, LANCL1, RFNG, MRS2, DNAJC12, ASPA, FASN, AKR1C1, SELE, SDHC, CFI, FOXG1, CRIP1, FCGRT, TCAF1, GALNT6, CD34, ACKR3, MCM3, TUBB, PLTP, UNG, SELENOP,
CYP4F3, CHI3L1, OLFM1, MEOX2, MUC16, ANO1, PRKCB, CIRBP, VCAM1, PCNA, AKR7A2, SPR, RPS4Y1, IGF1, FAM149A, NME5, AQP1, IDH2, HADH, FRZB, DUT, COG2, MPO, JAM2, MCCC2,
SYBU, CXCL8, KDM5D, TSPAN13, COL3A1, ERAP1, PCSK1, ZSCAN18, ADGRG2, GPM6B, GSTA4, GPC3, LTBP3, IL1R1, PIK3R1, KRT19, FRAT2, DECR1, TCIM, MAST4, AGR2, RABGAP1L, GMDS, PLP1, TMEM47,
AHCY, BBX, CALML4, CADPS2, MXRA5, TFPI2, CAPN6, MCM6, PTPN13, MAP7, MMP10, COL21A1, PEG3, MDK, TF, CCNG1, MARCKSL1, SKP2, NKX2-2, AMACR, WFDC2, THBS2, FKBP3, ACTA2, ADD3,
HP, ALDH3A1, SRP9, PHKA2, ITM2A, COX7A1, ECM2, CTSK, EIF5A, SPATA20, CXCL6, BCL11B, F5, MAGED1, KCNE4, BAD, LXN, RIDA, CDC45, GYG2, ALDH1L1, RPS25, SFRP4, CHEK2, PGAM1,
E2F2, CD1E, LRIG1, NRCAM, RARRES2, ACSS3, TSPAN8, COL14A1, G0S2, DACT1, RAB40B, GNAS, VWA5A, NET1, DDX3Y, ATP6V0E2, HELLS, PIGZ, FGFR3, GAS1, HSPA1A, DHFR, RUFY2, AK4, PPP1R1A,
ALDH5A1, CDKN2C, PGK1, CLDN10, TNFAIP6, FGFR1, RAD9A, PBLD, HMGB2, GAS2, IFIT1, TP53, ANGPT2, ALDH4A1, HOXD1, DUSP2, LYPLA1, CRYL1, SLC2A4RG, MYO5C, NRN1, SCAND1, PPA2, DHRS2, THBS4,
MCM2, MCM5, MBP, SLC16A4, CORO1A, SLC15A2, HILPDA, PENK, PDZK1, CNOT4, RAMP1, OXA1L, PAK1, EIF1AY, NME4, ALDH6A1, RGS3, HLF, GREB1, EGFL6, CD99, TESC, IFI6, CTSO, SPINK1,
ASRGL1, GPX2, DMAC2L, CPT1A, IDH1, DLD, TST, ZC3HAV1, TMX4, SCRG1, CROT, C1RL, AKR1C3, ROBO1, RBBP4, UCHL1, RWDD2B, CP, HNMT, ADIRF, OBSL1
